phenindione
Homo sapiens, DSigDB

Evidence: expression signature from Connectivity Map microarrays

Down in PC3 cells (2):
FAM131A, LINC00273

Up in PC3 cells (4):
AKR1B1, CYP17A1, DLK1, HSD3B2
